# Ipsapirone

Organism: Homo sapiens
Source: Enrichr library LINCS L1000 Chem Pert Consensus Sigs
Set type: genes differentially expressed after treatment with a drug or compound
Resource: https://maayanlab.cloud/sigcom-lincs/#/Download

Up-regulated or higher (244):
HOXC10, ACTN1, COL15A1, ADIRF, VAT1, WDR7, TRRAP, POPDC3, PEX6, ZFPM2, GTSE1, CSRP2, STAR, CACNA1D, ARHGAP6, CDC20, CLEC11A, CFD, MEOX2, THAP11, SLC2A5, POLE3, SPARCL1, COL6A3, RFC2,
PSCA, GABRP, UBE2M, GALNT7, PLPP1, TRPM4, TCF7L1, IARS2, MYH11, LAMA4, POLR2I, NEK2, MALT1, MAGEB2, CADPS2, POLR2J, MPO, GTPBP8, MRPS7, AMDHD2, KPNB1, SERPINB4, NDUFAF3, EIF5A, BAD,
FABP4, CSGALNACT1, GNB2, TBL1XR1, IGLL1, FIS1, DDB1, YBX3, SERPINB3, DEPDC1, ZDHHC6, ARPC1A, HNRNPL, CYP27B1, TRIM2, AP2M1, PPP1R3C, ADGRG2, SIRPA, CASP2, ARHGDIB, COX7A1, TCF4, MAGEA6, SUSD4,
LOX, KIF20A, ATP6V1G1, PBX1, TMEM204, OIP5, USP13, HOXC6, DNAJA3, EDRF1, MID1, MSMB, OSR2, PRMT1, CCL2, DPYSL3, UBE2S, TARP, NVL, LTF, CRISP3, PRTN3, CNN3, S100A8, JAM3,
RRAGD, NQO2, SMARCA1, PRPF8, EN1, PTPRZ1, WDR76, ZYX, EMX2, EXOSC2, USP22, PEX3, CSTA, HMGB2, RNASE3, PLP2, PLA2G7, PCBP2, LDB2, CLEC5A, RNASE2, PGF, ELP1, TMSB15A, ELANE,
SRC, CXCL9, PRSS12, ACTA2, RYR1, S100P, PKIA, FGF13, CYB5A, MMP9, MS4A3, PON3, PEG10, EIF4B, COL5A2, PDGFC, ARHGEF6, SLC25A1, NKX3-1, PDE4B, TPSB2, IRAK1, E2F2, EIF2S3, FHOD3,
NUP85, P4HB, ABCF2, COL1A2, SOBP, SRM, CYTL1, NDUFV2, CALR, SFRP1, PLN, CA2, CDK14, MYRF, RADX, DCLK1, CILP, CAV2, ALDH9A1, ENPP2, ACTG2, EIF3B, CTSG, RGS13, CDK6,
MLF2, FNDC3B, ROBO1, TESC, PLSCR3, IMP3, SNAP23, NME4, LPP, GPNMB, GALNT14, IPO13, SPRED2, TXNL1, LUM, PLEK, TXNL4A, MRPS2, PITX1, PDAP1, LPAR6, CDK4, PLCB1, SGCE, MYBPC1,
GATM, SSPN, UAP1, CST7, DRAM1, FASN, DHRS3, CD40, SINHCAF, MICALL1, WNT5A, CXCL12, SLC27A3, RAB4A, OSBPL1A, AZU1, STOM, RRP1B, TUBG1, CYFIP1, IFRD2, FSCN1, BBOX1, IGFBP5, NFATC3,
MGP, AKAP12, TMEM135, RAB13, NUSAP1, MRPS12, IMPDH2, DYNLT1, PACSIN3, CD96, DUS1L, COPS7A, SELENOW, GPRC5B, LYZ, TGFB1, ADAMTS5, CDK16, BHLHE41

Down-regulated or lower (246):
NAT1, ACKR3, ALDH3A2, COL18A1, DUSP8, NBPF10, PHACTR1, THBD, SLC26A3, C4BPA, TCL1A, ZG16, GPM6B, SOSTDC1, CHEK2, IRF7, CEACAM5, RRP8, CXCL14, S100A10, MMP12, PCCA, ADRA2A, CTSK, MCOLN1,
ALCAM, CLCA1, TYR, DDIT4, HLA-F, PNMA1, DNAJB1, CLEC3B, CAMK2B, NEBL, HLA-B, CEACAM6, LSM5, EIF1AY, HP, CFB, TMEM131, TRAPPC3, MICB, MAP2K6, PCDH9, MCTP1, GAD1, PSMB8, TYRP1,
SLCO1B3, ARPP19, KLF4, GPRC5A, HSPA6, TMEM14A, RNF43, EVI2A, PCP4, GREB1, GPR137B, TRPS1, ISG15, JAG2, SRGN, CASP7, MLPH, LRP4, PLEKHB1, SYBU, HAT1, TM4SF1, MICAL2, DSP, NAT2,
CDH1, PRR5L, TFPI, KRT20, FGF9, OLFM4, RSAD2, FAR2, SFTPB, IFI44L, ACSL5, SFTPA2, RUBCNL, PHLDA2, BASP1, EGR3, GSTM3, CD9, DPEP1, SPINT2, ATP6V1D, COG2, IFI27, OAS2, IGFBP1,
AHR, CERS6, CHN2, CADM1, GPR88, PCK2, FUT8, ATP8B1, PTHLH, SGPP1, SDCBP, IFIT1, HLA-C, OASL, GADD45B, FOS, NEU1, TUFT1, KIF1A, RTP4, PGAM1, HSPH1, GRIA2, DNAJA1, SAMD9,
BST2, TPD52, TFF3, UGT2B17, EVI5, SIK3, ABCB1, GATA3, GPX2, PIGZ, ADAMTS1, IFITM2, VDR, SERPINI1, CDV3, DNAJC12, ACOT7, FABP1, PAK1, ECM1, TRAF5, DMBT1, RRBP1, TNFRSF1B, AGT,
SPATS2L, IFI16, ZNF586, SELENBP1, PTGER4, HSPA8, PERP, HTATIP2, IFIH1, F2RL1, PPIG, RAB11FIP1, CPB1, CYP1B1, ZNF91, AAMDC, CST1, UGT2B15, IFIT2, NOX1, IFIT3, JUND, SFN, LEFTY1, DPYSL2,
SCG5, ADK, TPBG, DNAJB9, WIF1, RBP4, STK38, HMGB3, CDX1, FLRT3, CYB561, TAC1, TES, SYNGR3, ADD3, GPR143, NCKAP1, CAMK2N1, DDX60, ANXA4, AREG, MPDZ, NMI, RGS2, LCN2,
USP6NL, PMEL, AGR2, RTN3, MYO1D, MX1, SOX4, BTN3A3, CSRP1, EREG, SGCB, IFI6, CXCL8, FGG, LAPTM4B, IFITM1, F12, SLC46A3, AQP3, DNMBP, CASP1, KLF10, OLA1, TOMM70, NPY1R,
GATA6, CEACAM7, ALDH8A1, NOTCH1, SDS, CDH17, PENK, GCA, GGH, HTRA1, CHI3L1, IRF9, AOC1, CALML4, SST, SAT1, OAS1, HS2ST1, TXNDC9, NNMT, PFKL
